Organism: Mus musculus
Source: Enrichr library Gene Perturbations from GEO
Set type: genes differentially expressed after knockdown, knockout, mutation or overexpression of the named gene
Resource: http://www.ncbi.nlm.nih.gov/geo/

Up-regulated or higher (358):
Iigp1, Clu, Ecm1, Satb1, Mptx1, Mcl1, Lcp1, Hoxb13, Tmem71, Trio, Adipoq, Lyz1, Sash1, Actg2, C1qa, Tgfbi, Ms4a1, H4c3, Igfbp4, Fabp4, Oxct1, Gm20559, Tnfaip8, Tmbim1, Zmym5,
Col4a2, C1s1, Dpt, Slc15a1, Igkv6-23, Bach2, Nt5e, Marco, Alox5ap, Acat2, Hoxa9, Pdlim3, S100a14, Phkb, Ankrd44, Zc3h12a, Hspb1, Tpm2, Tsks, Fcgbp, Eppk1, Cd22, Reg4, Pde9a, Mgp,
Tmem87a, Ppp1r14a, Postn, Arhgap45, Rhoj, Syne2, Cpe, Saa1, Stat4, Plvap, Cd53, Nkg7, Spink1, Myh11, Eno3, Cnn2, Atm, 1200015M12Rik, Mup7, Prkacb, Tmem176a, Ubd, Cd79a, Serpina3n, Scin,
Igkv9-120, Gas5, Rasa4, Csf2rb2, Tmem140, Idi1, Unc119, Arhgap17, Htatip2, Cma2, Ptprc, Arrdc4, Cd55, Anxa1, Clca1, Capn9, Cnppd1, Srgn, Mcpt2, H2-DMa, Scd2, Cyp2d12, Cald1, Ctse, LOC433053,
Cc2d1a, Tnc, Xlr4c, Tgtp1, Hivep1, Ido1, Ccl21a, Pik3cg, Gnai1, Ripor2, Il2rg, Loxl1, Retnlb, Evpl, Rhoc, Irak4, Gpx3, Mettl23, Tppp3, Ddit4, Cyp2d34, Rab33a, Trf, Gadd45g, Insl5,
Pou2af1, Acot10, Laptm5, Gbp2, Tagln, Cfd, Clps, Trak1, Cpeb2, Gjb3, Pam, Syk, Hmgcs1, Thbs4, Col6a1, Gpr137b-ps, Parp4, Lyz2, Mdfic, Col4a1, Sparcl1, Igkv8-30, Hebp1, Ggh, Il18,
Adh1, Apobec3, Limd2, Med21, Ppnr, Rbp1, Pdzrn3, Skic2, Stxbp1, Ms4a6b, Arhgap35, Mcam, Rgs1, Mcpt1, Flna, Cd52, Capn2, Sparc, Lgals1, Ube2r2, Col3a1, C1qb, F2r, Efemp1, Cd8b1,
Rb1, Cxcl10, E430024C06RIK, Ifi44l, Lgalsl, Glo1, LOC381765, Tyrobp, Chst1, Lpo, Fermt2, Anxa8, Zfp493, Lpin1, H2-Ab1, Pnliprp2, C1qc, Pnp2, Casp8ap2, Sell, Fads1, Ifi205, Aqp4, Parp14, Rgs5,
Naf1, Niban1, Krt18, Hoxa11os, Gsn, Gramd4, D530037H12Rik, C4b, Col1a2, Iglv1, Cnn1, Fhl2, Anxa13, Ell2, Ifitm1, Spta1, Prkcb, Lat, Kctd12, Alkbh3, Acsm3, Ca3, Pla2g7, Cd83, B3gnt5,
Hoxa5, Sash3, Cyp2d10, Scd1, Myl9, Zbp1, Ctla2a, Ccr6, Egln3, Paics, Igh-VJ558, Mfge8, Dcn, Cyp2e1, Eif2s3y, Irgm2, 1200016E24RIK, Adamdec1, Cavin2, Serpina3g, Ets1, Tmem123, Saa2, Tbce, Lum,
Sytl1, Kdm2b, Eif3k, Ypel5, Tnip1, Ano1, Sycn, Fn1, Ern2, AU020206, Smtn, Tlr1, Itgb4, Msn, Ogn, Ly6m, Rac2, Gm3373, Slc43a3, Basp1, Dennd11, Mx1, Vim, Glul, Igtp,
Clcn2, Skap2, AW112010, Edn1, 3930401B19Rik, Lama3, Cd74, Slc25a4, MGC7817, Epc1, Nrp1, Aqp8, Rassf5, Efna1, Rasd1, Serping1, Pdgfa, Apoe, Glipr1, 2010003K11Rik, Stk10, Casp4, C1ra, Mndal, Msmo1,
Ly6c1, Slc26a3, Etfbkmt, C3, Cd274, Rprm, Myo5c, Myzap, Clk1, Gabarapl1, Bnip3, Gsdmc, Fstl1, Ces2a, Xdh, Atf6, Ostf1, Fhl1, Phgr1, Irf1, Cav1, Rwdd2b, Thrsp, Pcp4, Jchain,
Atg101, Sipa1l2, Rab32, 2510009E07Rik, H2-Aa, H2-Eb1, Acta2, Ifi209, Pros1, Serpina1a, Ltb, Mustn1, GM3601, Anxa3, Mlh1, Coro1a, Cd79b, Arhgdib, Csrp1, Dync1h1, Tsc22d3, BC094435, Hexb, Samhd1, Cxcr4,
Bgn, Clic4, Fam117a, St3gal6, Sval1, Cxcl13, Gpr137b, Lsm5

Down-regulated or lower (242):
Akr1b7, Prkag2, Abcg5, Rhbdf1, Fmo5, Ctrb1, Arg2, Psca, Slc47a1, Siral2, Mpst, Apoc3, Acaa1b, Tmt1a2, Hsph1, Slc51a, Aldob, Slc6a20a, Cpb1, Prap1, Ms4a10, Nqo1, Rmdn3, Fam162a, Aldh1a1,
Tcea1, Ces1g, Vnn1, Adh5, Akp3, Ttc36, Amy2a4, Ptgr1, Defa29, Gpt, Cela3b, Thbs1, Apoa4, Npm3-ps1, Cd44, Spdef, Hsdl2, Zmynd19, Osr2, Acp6, Slc6a14, Gsta4, Dusp6, Aadac, Cyp2b10,
Ggt1, Methig1, Oit3, Tcim, Cpa1, Zfp652, Etfdh, Rnase1, Cubn, Nts, Emp2, Cmah, Xpnpep2, Retsat, Sult1a1, Ace2, Tpd52l1, Hspa1b, Sgk1, Reg3g, Sdr42e1, Aldh1b1, Ffar2, Zfp146, Atp5mc1,
B4galt4, Cldn2, Lppos, Rraga, Slfn2, Pbk, Ugdh, Fabp1, Reg1, Mt2, Asb7, Ctrl, H2ac23, Abhd6, Kcnn4, Guca2b, Klk1b9, Pnliprp1, Cyp2c65, Igdcc4, Mttp, Slc27a2, Adra2a, Cldn8, Slc25a33,
Lipt2, Nrip1, Egr1, Isoc1, Dbt, Areg, Hnrnpl, Mcrip2, Ccn3, L1cam, Leap2, Enpep, Apoc2, Trappc13, Kcne3, Bpnt1, Gclc, Akr1b8, Dnaja1, Gsr, Sox1, Creb3l1, F8a, Prxl2b, Tusc2,
Try5, Slc26a6, Rph3a, Hes1, Hkdc1, Tmigd1, Peak1, Akr1c18, Prss2, Pnlip, 1810055G02Rik, Cyp4v3, Oat, Papss2, Itln1, Prss3b, Chgb, Prkg2, Slc10a2, Tmc4, Slc12a2, Phlda1, Gm3579, Rtn4, Dyrk3,
Gp2, Spr, Apob, Hmgcs2, Slc2a2, Tdp2, Pttg1, Gsdme, Ces1f, Cel, Dpp4, Ehhadh, Ctdspl, Rab5c, Atoh1, Asah2, Sco2, Mat2a, Ehf, Gsta1, Hoxb9, Fut2, Pdk4, Slc5a1, Ifi27l2a,
Aoah, Plk3, Dpyd, Lgals6, Ube2c, Magt1, Hoxb6, Trdmt1, Atxn7l1, Cyp3a11, Epb41l3, Rbp2, Slc27a4, Dnase1, Ephx2, Ppy, Chga, Rdh7, Pnpo, Amn, Aqp1, Cyp4b1, Nmnat1, Rnf186, Cbr3,
Alad, Tmed5, Eif2ak2, Slc28a2, Crot, Ccnb2, Ifi202b, Sigmar1, Reep6, Ugt2b5, Enpp3, Ca1, Lypd8l, Tph1, Klk1b5, Cdx2, Prss1, Cyp3a25, Lct, Treh, Zswim6, Foxa1, Tm4sf4, Tenm1, Fbp1,
Mme, Gstm3, Ada, Acsf2, Cyp2j6, Khk, Trpm6, Cela2a, Dao, Reg2, Ceacam10, Cpa2, Tm4sf5, Apoa1, Cela1, 2010106E10Rik, Acaa2

Set: Por KO mouse GSE4262 sample 787
Study: GSE4262
